Organism: Homo sapiens
Source: Enrichr library L1000 Kinase and GPCR Perturbations
Set type: genes differentially expressed after knockdown, knockout, mutation or overexpression of the named gene
Resource: https://clue.io/

Up-regulated or higher (300):
ABCA12, ABCB6, ACKR4, ACTL7B, ADAM19, ADAMTS2, ADGRE1, ADISSP, ADPRH, AFDN, AGFG2, AGO4, ALLC, ANK3, ANKRD49, APOBEC2, ARHGEF15, ARR3, ASIC3, ATPAF2, BCL2L10, BET1L, BID, BMP10, C3orf36,
CA5A, CACTIN, CADM4, CAMK1G, CAMKV, CASD1, CASP10, CAV3, CBX2, CC2D1A, CCDC28A, CCDC57, CCT8L2, CCZ1, CD300C, CD36, CD40LG, CD93, CDC14B, CEACAM3, CEACAM4, CEP131, CFAP410, CFLAR, CHAF1A,
CHRM4, CHRND, CLDN17, CLEC16A, CNGB1, CNGB3, CNTRL, CRHR2, CRYBA2, CSNK1G1, CYBC1, CYRIB, CYTH3, DAPK3, DBF4B, DCAF15, DENND4A, DHDDS, DIP2A, DMD, DNM2, DTX3, DUSP26, ECE1, EFNA2,
ELAC2, ELK1, ELMO2, EMD, EMILIN2, EML3, EPHB6, EPHX2, ERC2-IT1, ESPN, ESRRB, FAM106A, FAM184A, FKBPL, FLJ42627, FNDC8, FOXH1, FRS3, FRY, FRYL, FSCN2, GAB1, GABRR2, GALR2, GET3,
GGA2, GIPR, GJA8, GJB4, GNL3LP1, GOLGA8G, GPATCH3, GPR4, GPR45, GTF2E2, GTF2H2B, GTPBP1, GUCY1A2, H1-1, HCAR3, HDAC9, HEYL, HLA-DOA, HOXB1, HOXB5, HRH3, HSP90AB1, HTR3B, ID2, IFNB1,
IL12RB1, IL16, IL36R, IL9R, INTS7, ITSN1, IVNS1ABP, JPH3, KANSL3, KCNAB3, KCNH4, KEL, KIF25-AS1, KLF17P1, KLHL18, LARP7, LDLRAD4, LENEP, LIPE, LLGL1, LOC100506571, LOC100507284, LOC220077, MAN2A2, MAP2K5,
MAP4K2, MAPK8, MAPK9, MAPKAPK2, MAST2, MCM3, MCPH1, MED15, MED20, MEPE, MFSD11, MICAL3, MIIP, MIR600HG, MMADHC, MRPL35, MYH13, MYH15, MYL2, MYT1, MZT2B, NAGK, NCLN, NDST1, NEMP1,
NFATC2IP, NGRN, NPRL3, NR2F6, NTRK3, NUP214, OBP2A, OGA, OLFM1, OR2H1, OR3A2, OSBPL2, P2RX2, P2RX3, P2RX6, PART1, PAX1, PCBD1, PCDHB12, PCDHGA9, PCYT1B, PDE6G, PDX1, PGAP4, PHAF1,
PHKA1, PIAS4, PKM, PLCL1, PNPLA2, POGZ, POLL, POLRMT, POU3F3, PPP1R37, PPP6R2, PRB3, PRDM10, PRKACA, PRKCE, PRKCH, PRMT8, PRPH2, PSMD5, PTBP2, PTPRF, QTGAL, RARB, RASGRP2, RBM22,
RBPJ, RFX1, RNF122, RPL26, RPS15, RPS3, RRM1, S1PR1, S1PR2, SEC24D, SGF29, SHANK1, SHCBP1L, SHH, SHMT1, SIRPA, SLC13A4, SLC35C1, SLC39A8, SLC7A11, SLC9A3, SOS2, SPMAP2, SPTLC2, SRSF1,
SSTR3, ST6GALNAC2, STS, SUN1, SYT2, TACC2, TADA3, TBC1D8B, TBX1, TBX4, TCF3, TCP10L, TEX13B, TGM4, THOP1, TLR4, TLX1, TNNI2, TP73, TRADD, TRAIP, TRGV5, TRIM33, TRIP6, TRPC7,
TSKS, TSNAXIP1, TUBA8, UBQLN4, UCP3, UPK3A, UVRAG, VAX2, VEZT, VPS13C, ZBTB20, ZBTB48, ZIC4, ZNF177, ZNF211, ZNF253, ZNF322P1, ZNF335, ZNF410, ZNF43, ZNF506, ZNF614, ZNF839, ZNF93, ZSCAN26

Down-regulated or lower (300):
AAAS, AAGAB, AANAT, ABI1, ABT1, ACAP2, ACAT2, ACSL4, ACTR1A, AFG2B, AGBL3, AGMAT, AKAP6, ALG3, ALG5, AMELX, ANXA4, AP4E1, ARAF, ARFIP2, ARSB, ATP12A, ATP6V1D, B3GALT4, BAGE,
BCCIP, BPESC1, BRIX1, BTRC, C14orf93, C21orf91, C2CD2L, C9orf40, CACNA1F, CATR1, CCDC121, CCDC144A, CCDC170, CCS, CD3E, CDC42EP2, CDKN2D, CEP250, CEPT1, CFAP298, CHMP5, CHRNB4, CHST11, CLCA3P, CLTB,
COPS6, COPS8, COX16, COX17, CPT2, CRYBA4, CT55, CTDSP2, CXCR3, CYB561D2, CYP7A1, DBH, DCAF6, DDX1, DELEC1, DLC1, DNAI4, DNAI7, DNAJB12, DOCK5, DPF3, DPH5, DPY19L4, DSC2, DUSP14,
EDEM3, EGOT, EIF4E, ENTPD2, EPB41, EPHA4, F2RL2, FAIM, FAM149B1, FAM66D, FAM76A, FBXO7, FLJ20712, FOXA2, FOXJ1, FOXRED2, GABARAP, GATB, GCM2, GJB1, GLRA3, GMNN, GOLIM4, GPATCH4, GPATCH8,
GSK3B, GTF3C3, GUF1, H2AC11, H2BC11, H3C1, H4C7, H4C8, HAND2, HBBP1, HCRTR1, HIPK1, HNRNPAB, HUNK, IER2, IFNA2, IKZF3, IL1RAPL1, JAK3, KCNC2, KCNC3, KHK, KIF1A, KIF3A, KLHDC2,
KLK10, KRT18, KRT32, KRT38, LAMA1, LDLR, LEPROT, LINC00328, LINC01711, LOC100294145, LOC1720, LOC400084, LOC57399, LRIT1, LRP1B, MACROH2A2, MAGEB4, MAGED2, MAGOH, MAK16, MAPK14, MC1R, MED1, MIA2, MOSPD3,
MRPL22, MT4, MTNR1B, MTR, NCOA6, NEK1, NKX2-5, NOS2, NOX3, NSL1, NTNG1, NUP54, OGG1, OR2F2, OR2W1, OR7C2, OR7E19P, OSTM1, PAPOLB, PAPPA2, PCDHA5, PDE12, PDE6C, PDIA5, PEX10,
PHLPP1, PHOX2B, PI4K2A, PLAG1, PLAGL2, PLTP, POLR1G, POMGNT1, PPIH, PPM1F, PPY, PRF1, PRKY, PRR3, PRR34, PRRX2, PSG4, PTDSS2, PTGER3, PTTG2, RAB3GAP1, RAB9BP1, RAD21L1, RAE1, RALGAPB,
RBBP6, RBM10, RFPL1, RFX3, RHBDD3, RHBDF2, RNF8, RPH3AL, RPLP0, RPP30, RPS21, RPS6, RRN3, RUNX1, SARAF, SCML2, SCN2B, SGK2, SGPL1, SIK3, SIRT5, SKIC2, SKIC3, SLC25A40, SLC25A42,
SLC4A10, SLC5A5, SLC6A2, SLC6A9, SLC9A5, SLIT1, SMG7-AS1, SMIM2, SNHG20, SNRPC, SNX24, SOX1, SPO11, SS18, STK4, STOML1, STYXL1, SUV39H2, SYCE1L, TAAR3P, TAF10, TAF7L, TBC1D19, TBCE, TDP2,
TEAD1, TEF, TEX12, TEX261, TGFBRAP1, TGS1, THAP9, THBD, THNSL1, TIMM22, TMBIM4, TMCO1, TMED7, TMEM126B, TMEM238L, TMEM242, TMEM80, TMUB2, TNNT2, TOP3A, TOX, TRA2B, TRIO, TRIP4, TTR,
TTTY2, UBE2L3, UCP1, UFSP2, UMPS, USH2A, USO1, USP21, VCPIP1, VPS26C, VPS39, WNT3, XIAP, YIF1B, ZBTB33, ZBTB6, ZFR, ZKSCAN8, ZNF407, ZNF442, ZNF549, ZNF674, ZNF80, ZNF821, ZPR1P1

Gene set: SMO knockdown 96h HCC515
